Gene set: BRD-A21406558_NCGC00229595-01_HT29_6.0_h_10.0_um
Species: Homo sapiens
Database: Harmonizome dataset LINCS L1000 CMAP Signatures of Differentially Expressed Genes for Small Molecules
Set type: small molecule perturbation
Association: gene-small molecule associations by differential expression of gene following small molecule perturbation
Measurement: gene expression by L1000 assay

Increased expression (29):
- ARL6IP5 (ARF like GTPase 6 interacting protein 5)
- BAG3 (BAG cochaperone 3)
- BASP1 (brain abundant membrane attached signal protein 1)
- CFD (complement factor D)
- CHI3L2 (chitinase 3 like 2)
- DDIT4 (DNA damage inducible transcript 4)
- DLD (dihydrolipoamide dehydrogenase)
- FOXO4 (forkhead box O4)
- HOXC6 (homeobox C6)
- ITPRID2 (ITPR interacting domain containing 2)
- KRT14 (keratin 14)
- LEF1 (lymphoid enhancer binding factor 1)
- LEPR (leptin receptor)
- MAGEA3 (MAGE family member A3)
- MAGEA6 (MAGE family member A6)
- MARCKS (myristoylated alanine rich protein kinase C substrate)
- MLLT11 (MLLT11 transcription factor 7 cofactor)
- NR2F2 (nuclear receptor subfamily 2 group F member 2)
- PRAME (PRAME nuclear receptor transcriptional regulator)
- SERPINE2 (serpin family E member 2)
- SFRP1 (secreted frizzled related protein 1)
- SLC1A1 (solute carrier family 1 member 1)
- SLC39A6 (solute carrier family 39 member 6)
- SORBS3 (sorbin and SH3 domain containing 3)
- SVIL (supervillin)
- TBC1D4 (TBC1 domain family member 4)
- TCN1 (transcobalamin 1)
- TGFBI (transforming growth factor beta induced)
- XBP1 (X-box binding protein 1)

Decreased expression (13):
CCND2, CD9, CEP15, CHAC1, CPE, GPX2, H4C3, KLK5, MCL1, RGS2, SPINK1, THBS2, WT1
